Organism: Homo sapiens
Source: Harmonizome dataset CMAP Signatures of Differentially Expressed Genes for Small Molecules
Set type: small molecule perturbation
Association: gene-small molecule associations by differential expression of gene following small molecule perturbation
Measurement: gene expression by microarray

Increased expression (100):
LZTS3, ABCA7, LAMP1, KLHDC8A, IDS, PML, PPP1R14D, DGCR8, ATF3, WDR62, BTG2, PHLDA1, PIK3IP1, NEAT1, BATF3, DICER1, SLC66A3, CACNB1, PENK, RNF125, KLRG1, NPY2R, ACTN2, DSC2, TCF12,
NR5A2, KIAA0040, RTN2, HSPA6, HSPB3, SIRT5, CYP27A1, ZER1, CCDC30, TNS1, MUC5AC, PTPN21, ZC3H7B, EGF, TSC22D4, COL1A1, SDHB, BORCS6, RPS4Y1, SLC12A4, FZR1, KITLG, ELOA2, GLS, ZNF589,
GYG2, KLK2, SERHL2, RND1, COMT, ARHGEF15, PRKAR2A, CNMD, PLK3, PRKCE, C7, STK17A, CD82, HLA-DOA, ACRV1, ALB, SLC45A2, AGAP2, ESR1, FANCA, DMP1, GCKR, FRAS1, FGF17, CYP4F12,
MUC2, PRMT2IP, ABCA12, SNCG, LEFTY2, SH3BP2, S100A8, ICA1, ECE1, CEACAM5, BCAN, TUBA4B, LMAN1, TIAM2, GSTT4, CCDC28B, HSDL2, SPAM1, CA9, HOXC4, TM4SF5, RPS3A, GNPTAB, CACNA1I, H2AC4

Decreased expression (99):
FAM131A, VWA1, H2AC13, MYO1F, ZNF16, PLD2, UBQLN4, PRF1, KEL, TESC, CLCN5, ACVR2A, ARMC7, CRYBG3, NEK11, TCP10L3, UNC119, RLN1, PCDHB13, TMA16, FLT4, FKBP14, MANBA, F2R, RNF122,
B4GALT2, MPP2, AFAP1, RTL10, SLC25A21, PTK6, MUC3A, SNAPC2, MUL1, CHML, CCNO, TAOK1, KBTBD11, GSTT1, SEMA4A, ZNF365, ARHGEF1, FMO4, PCDHGB5, H1-3, GSTM5, NES, ARSB, EIF5A2, USP27X,
IFT70A, RNASEL, PLCG2, BBC3, CYP26A1, C14orf93, PUS7L, TIMM50, ADGRE5, PALM, CPPED1, CNNM1, CBX8, MAGEB2, B3GNT4, GPX2, VPS50, CDK20, PITPNM1, OR7E47P, ZNF862, TSPAN5, GCHFR, MRPL44, ZSCAN26,
GUSBP3, PLEKHO2, TRMT2A, PCDHB8, ZNF747, NRSN2, TFF2, ABHD4, APBB3, SMARCD3, TGFB1I1, C5, CCDC85C, PRRG4, IDI2-AS1, PTPRS, CLCN6, KCNN4, ZNF696, NPIPB15, DNM1, OAS3, ETAA1, GPATCH2L

Gene list: clemizole-2301
